SOCS5
Homo sapiens, Harmonizome dataset LINCS L1000 CMAP CRISPR Knockout Consensus Signatures

suppressor of cytokine signaling 5. The protein encoded by this gene contains a SH2 domain and a SOCS BOX domain. The protein thus belongs to the suppressor of cytokine signaling (SOCS) family, also known as STAT-induced STAT inhibitor (SSI) protein family. SOCS family members are known to be cytokine-inducible negative regulators of cytokine signaling. The specific function of this protein has not yet been determined. Two alternatively spliced transcript variants encoding an identical protein have been reported. [provided by RefSeq, Jul 2008] (NCBI Entrez Gene Database, 9655)

Link: https://ncbi.nlm.nih.gov/gene/9655
Set type: gene perturbation
Association: gene-gene associations by differential expression of gene A following perturbation of gene B
Measurement: gene expression by L1000 assay

Increased expression (250):
IKBKE, MMP7, NTS, KCNJ16, LTF, SPOCK1, QPCT, GAPDH, PDZK1IP1, DES, PRAME, GRIA2, CXCL5, TM9SF3, SORBS1, C3, PCGF2, FABP7, AKAP12, IRS2, CNN1, CXCL12, SYNM, SRPX, NPTX2,
SFRP1, PRKCA, NRN1, ACSL1, SERPINA1, PDZRN3, MT1X, TGM2, SEMA5A, GREM1, VCAN, JAG1, TFF1, SLC6A8, KLK3, MSMB, PSMB9, ACP3, PLN, ALOX5, CRAT, FHL1, SPARC, SLC7A1, LXN,
MAL, TCN1, CCL20, MME, SNCA, PYGB, NIBAN1, TNIP1, RCAN1, FAM111A, TCIM, LEF1, TMX4, RARRES1, PIEZO1, SAMM50, IGFBP5, NID1, KLK2, LMOD1, ICAM2, ECHS1, TGFA, CRYBG1, NKX3-1,
PRUNE2, RNASE2, GOLGA8A, SIDT2, GYPC, TNFAIP3, MAP2K5, TCF7, GJA1, CD36, TYRP1, PTPRM, KARS1, ANO10, CHMP4A, MPO, S100A8, TARP, LRP4, TBC1D4, LHFPL6, UBA7, CYP1B1, EIF5A, GPRASP1,
SAMD4A, SCGB2A2, FADS1, SLC4A4, LCN2, GYG1, SORBS2, ATP1A2, DEPP1, ADGRL4, TNC, TSPYL5, AKT3, GALNT7, IMPDH2, RGS10, DDIT4, PDE4B, IL7R, ERAP2, CD40, EIF3G, S100A7, EIF4B, PLSCR3,
CSGALNACT1, LCK, COX15, SELL, C1orf115, FGR, TFPI2, MYH11, CXCL1, PGAP3, BHLHE41, ENTPD6, TM4SF4, XIC, PRKACB, EEF1A2, DCT, HEY1, POLR1D, ARHGAP6, PRKD1, CCL21, TAPBP, AHNAK2, ATP5MC2,
MX1, HIP1R, C1orf54, MAOB, PSAP, CD27, IGF1, CMPK1, PCYOX1L, APOL1, CELSR2, GSDME, TESC, SERPINB6, NOX4, PLA1A, PAN2, APBA2, FHIT, WNT5A, NCAM1, RABEP2, EPRS1, SFXN3, TEK,
SLC4A1, S100A12, NME4, VEGFC, RTN1, COQ8A, A2M, PMEL, CD3E, STEAP1, C1R, SIRPA, HSPA8, COG4, PHC1, ISG20, ITGA5, HIGD2A, LPGAT1, CBR3, GIMAP4, MYO1C, FBXW4, HDAC9, ZDHHC6,
DDR2, ADGRE5, LGALS3BP, TIMP4, TFF3, PIK3CD, BIRC3, PARP12, MAN1C1, RNF187, CCL19, SP110, CD3D, CXCL6, SEC24C, SHFL, CHRDL1, MX2, MKNK2, CEP15, MUC5AC, DEFB4A, GARRE1, CSRP2, PPP1R1A,
MT1HL1, ITGA3, RPS17, P4HB, MT2A, SV2A, CYBB, SPAG4, SAT1, IDH2, CROCCP2, WFDC1, EPS8, PDE8B, TUBB2A, DHDDS, UBE2L6, TPM2, MAP4K4, ANK2, GDF15, PTPN18, HAUS7, PDCD4, TST

Decreased expression (250):
SIRT3, SELENOP, ANXA3, PEG10, TIMP3, MAP7, AUTS2, RNASE1, GGH, FOLR1, EIF4G1, SDC2, LAPTM4B, TMEM14A, PKP2, TMEM126B, CEACAM6, GLUL, COMP, GPR37, NFATC3, WASL, RIDA, ENPP2, SPIN1,
TRAM1, TPM4, ATP6V1C1, KLF5, BAD, MECOM, DAPK1, PSMD10, GPR88, ADORA2B, CHKB, PCK1, EXOC5, CBX1, CAPRIN1, CRABP2, IFITM1, ELN, DNMT3A, SLC38A1, UGT2B17, EFHD1, GDE1, DCK, ELOC,
CREB1, AK1, PHACTR2, COMMD10, KRT19, AKR1C3, CCL14, HSPA4L, SLC39A8, SYNGR3, PAPSS1, FABP1, F2RL1, PCSK6, MARCHF7, SELENBP1, E2F5, CLDND1, PPP4R3A, MRPL13, CSNK1A1, TIMM22, ELL2, NECTIN3, CDH11,
TOPORS, H1-2, PDGFD, RAB1A, SGPP1, FABP5, RHOBTB3, ZG16, SLC25A32, RAB40B, TMEM70, NDUFB6, NIPBL, SNX7, DUSP11, KLF13, APOA1, LEPROT, MED21, TSPAN13, TOX, EPHB2, NBPF10, MBL2, NAA15,
KRAS, TMEM267, ENPP1, ZNF195, TAF9B, ID2, ATG5, ZBTB35, SLC1A3, TMEM50B, SPON1, LIMA1, SLC27A2, GTF2A2, BCAT2, EZR, AP3S1, SRSF1, CLDN3, TPBG, PEX2, PTGER4, DCPH1, LPCAT1, PON3,
LAMTOR3, FRS2, NUP160, GET1, CGRRF1, UBE2W, PBK, ADK, SRSF10, CKS2, CD164, EXPH5, ACTN4, CTR9, PTTG1IP, UBR5, LYPLA1, TANK, CCNG2, SMAD7, MAD2L1, ABHD17B, STK26, SELENOT, TMOD3,
CD58, IFT57, ST6GALNAC5, RGCC, GSTA1, POLR2K, CDA, KIF5B, DENND1B, NNT, TNNT1, RPA3, GLO1, ANKRD12, SENP6, B3GNT2, LITAF, TRMT11, RPS6KA5, HSP90AA1, ACOT13, MYO5C, SIPA1L1, LYRM2, YWHAH,
YAP1, MNAT1, SKP2, CLCA1, ARMC1, MYCBP, PRSS8, EIF1AY, ARHGAP44, OR7E14P, HMGB1, TFAM, AKR1C2, MRPS30, TYMS, MRPL42, TRMT112, IFITM2, TFDP1, GUSBP3, GABPB1, NPTN, SERPINH1, CD9, MRPS28,
KLK5, FASTKD3, IL18, MED28, NCOA2, ATF1, RANBP9, PERP, C11orf58, ABHD3, RHEBP1, TMEM230, TSPAN6, USP34, RBX1, SPATS2L, SUMO3, ITGA6, CPM, CLEC2B, NINJ2, AHCYL2, CREBZF, RCN2, MBIP,
SLPI, TENT5A, C4BPB, RGS16, CDKN2A, DNAJA1, BZW1, SGCE, ANKRD17, MBNL3, HACD3, PAXIP1, PDCD10, YIPF5, EREG, MAP3K2, HIP1, BRIX1, RHOA, CHMP5, CDS1, H2BC9, EMC2, EXT1, ADAM10
